Organism: Homo sapiens
Source: Enrichr library LINCS L1000 Chem Pert
Set type: genes differentially expressed after treatment with a drug or compound
Resource: https://clue.io/

Up-regulated or higher (232):
DICER1, LETM1, IGFALS, IDUA, NPTN, PRKCI, IPO7, SLC25A13, CCKAR, NEU2, NUDT9, CDC14B, DKFZP434A062, KAT8, DNM1L, KDM4A, PSAP, NR3C1, TCP10L3, PRR14, TCP10L, MAP7, ITPR1, SNX11, KDM6A,
PSMD10, KRT6A, NCR3, COPS8, GTF3C2, VAMP2, PPP1R14B, TAF6, PRKX, MAP2K2, PPIA, PPP3R1, NPR2, UCP3, PRPF18, XK, MAGI1, NASP, HUS1, APOA1, CCP110, TAPBPL, HS3ST3A1, EI24, NSDHL,
EXOSC4, CSK, HK1, PTPN21, SLC27A3, PLSCR2, IFNGR1, CCL2, TXNRD1, YIF1B, ENSA, MAPK1IP1L, GRK6, PTMA, KCNMA1, CD164, KCNJ16, AGER, PDE4DIP, ALG12, MAX, BCL7C, HOMER2, PUS7L, MSX1,
KCND2, HTR5A, AKAP13, ACOX1, TSKU, ATP1B1, PRAMEF11, OSBPL7, IGF1R, COPS7B, PLXDC1, SERPINB13, LDLRAP1, JMJD7, TEAD3, KCNA2, CRBN, WASHC4, MAP7D1, ORC1, YME1L1, HUNK, PRX, HFE, TLE4,
HMOX1, NPR1, C13ORF41, LOXL2, MAP4K1, PID1, TJAP1, PLCE1, NFIB, PPP2R5D, BEX4, ZBTB24, ADSL, PRNP, MACIR, INO80B, ZNF33B, NPDC1, TANC2, NRG1, LAMC3, KDM5B, PAX4, ZNF440, GYS1,
GCLC, PRAF2, PCLAF, REEP4, PPWD1, ZKSCAN4, CUL9, XBP1, NBR1, AFF1, LRTM1, IGHM, RASA1, KARS1, RREB1, TBC1D1, PPFIBP2, THOC2, PHKA1, FASTKD5, RFX1, ATP6V0A1, PIP4K2A, TAFAZZIN, PRDM10,
GATA2, NSUN6, TAF4, CLU, PNMA2, IL27RA, PRDM16, FGF14, LRPAP1, H2BC8, DTX2, MARS1, MT1G, CPD, CYP51A1, IPPK, KBTBD11, KIAA0894, MPP3, UBR7, CCND2, LAIR2, TANK, P2RX5, SLC29A1,
LRFN4, RGS17, SYNRG, ENPP1, HSPA1L, APBA1, PPP1CA, MPZL1, CMAS, SPSB3, CALY, C1orf35, ARID4B, IGF2R, NCK1, SRC, WFDC8, CLDN15, MEIS3P1, NRXN2, KCNS1, ZNF451, LRP3, MTCL1, LDB3,
PLXNB2, USP15, DNMT1, KLHL9, PRRX1, DMWD, SYTL2, EXT1, GJD2, KRT85, ARIH1, OGT, INTS9, CEP76, SIGLEC8, HSPH1, SFRP1, IMPG1, NPHP4, MIA2, CYP1A2, ITGA4, ABHD6, NPEPL1, CYP2E1,
ITGB1BP1, PWP1, INF2, ADCY9, ATXN1, ATP6V0A2, NPAS2

Down-regulated or lower (95):
- ABHD5 (abhydrolase domain containing 5, lysophosphatidic acid acyltransferase)
- ACTC1 (actin alpha cardiac muscle 1)
- ACTG1 (actin gamma 1)
- ACYP2 (acylphosphatase 2)
- ADAM20 (ADAM metallopeptidase domain 20)
- ADD3 (adducin 3)
- ADH7 (alcohol dehydrogenase 7 (class IV), mu or sigma polypeptide)
- ADRB3 (adrenoceptor beta 3)
- AFF3 (ALF transcription elongation factor 3)
- ALAS1 (5'-aminolevulinate synthase 1)
- AMZ2 (archaelysin family metallopeptidase 2)
- ANO10 (anoctamin 10)
- AP3S2 (adaptor related protein complex 3 subunit sigma 2)
- AP4E1 (adaptor related protein complex 4 subunit epsilon 1)
- APOC2 (apolipoprotein C2)
- ARTN (artemin)
- ATF4 (activating transcription factor 4)
- ATP6V1D (ATPase H+ transporting V1 subunit D)
- ATP7A (ATPase copper transporting alpha)
- ATXN7L1 (ataxin 7 like 1)
- BABAM2 (BRISC and BRCA1 A complex member 2)
- BAHD1 (bromo adjacent homology domain containing 1)
- BMP1 (bone morphogenetic protein 1)
- BMP3 (bone morphogenetic protein 3)
- BRAP (BRCA1 associated protein)
- BTC (betacellulin)
- BTG3 (BTG anti-proliferation factor 3)
- BUB1 (BUB1 mitotic checkpoint serine/threonine kinase)
- C9 (complement C9)
- CACNA1C (calcium voltage-gated channel subunit alpha1 C)
- CAPRIN2 (caprin family member 2)
- CCL11 (C-C motif chemokine ligand 11)
- CCR3 (C-C motif chemokine receptor 3)
- CD24 (CD24 molecule)
- CD68 (CD68 molecule)
- CEP83 (centrosomal protein 83)
- CFLAR (CASP8 and FADD like apoptosis regulator)
- CHAT (choline O-acetyltransferase)
- CHI3L1 (chitinase 3 like 1)
- CIAO1 (cytosolic iron-sulfur assembly component 1)
- CLDN7 (claudin 7)
- COG7 (component of oligomeric golgi complex 7)
- COL1A1 (collagen type I alpha 1 chain)
- CORIN (corin, serine peptidase)
- CPNE1 (copine 1)
- CREBBP (CREB binding lysine acetyltransferase)
- CRYAB (crystallin alpha B)
- CRYZL1 (crystallin zeta like 1)
- CSNK1A1 (casein kinase 1 alpha 1)
- CYP1A1 (cytochrome P450 family 1 subfamily A member 1)
- CYP2A7 (cytochrome P450 family 2 subfamily A member 7)
- CYTL1 (cytokine like 1)
- DCTN5 (dynactin subunit 5)
- DDX18 (DEAD-box helicase 18)
- DEPDC5 (DEP domain containing 5, GATOR1 subcomplex subunit)
- DKC1 (dyskerin pseudouridine synthase 1)
- DLK2 (delta like non-canonical Notch ligand 2)
- DOHH (deoxyhypusine hydroxylase)
- DOK2 (docking protein 2)
- DOT1L (DOT1 like histone lysine methyltransferase)
- EGR1 (early growth response 1)
- EHD1 (EH domain containing 1)
- ESRP2 (epithelial splicing regulatory protein 2)
- ESS2 (ess-2 spliceosome associated protein)
- ETHE1 (ETHE1 persulfide dioxygenase)
- ETV1 (ETS variant transcription factor 1)
- EXOSC4 (exosome component 4)
- FAM163A (family with sequence similarity 163 member A)
- FERMT2 (FERM domain containing kindlin 2)
- FKBP4 (FKBP prolyl isomerase 4)
- FN1 (fibronectin 1)
- FXR1 (FMR1 autosomal homolog 1)
- GATA3 (GATA binding protein 3)
- GGA1 (golgi associated, gamma adaptin ear containing, ARF binding protein 1)
- GOSR2 (golgi SNAP receptor complex member 2)
- HADHB (hydroxyacyl-CoA dehydrogenase trifunctional multienzyme complex subunit beta)
- HCG4 (HLA complex group 4)
- HEMK1 (HemK methyltransferase 1, mitochondrial release factors N(5)-glutamine)
- HPRT1 (hypoxanthine phosphoribosyltransferase 1)
- HSD17B12 (hydroxysteroid 17-beta dehydrogenase 12)
- IFNA2 (interferon alpha 2)
- LIPA (lipase A, lysosomal acid type)
- MBNL1 (muscleblind like splicing regulator 1)
- NRF1 (nuclear respiratory factor 1)
- PRKACA (protein kinase cAMP-activated catalytic subunit alpha)
- PTK2 (protein tyrosine kinase 2)
- QTGAL (queuosine-tRNA galactosyltransferase)
- RMC1 (regulator of MON1-CCZ1)
- SCAND1 (SCAN domain containing 1)
- SMNDC1 (survival motor neuron domain containing 1)
- TRIB1 (tribbles pseudokinase 1)
- TSR3 (TSR3 ribosome maturation factor)
- ZNF451 (zinc finger protein 451)
- ZNF862 (zinc finger protein 862)
- ZNHIT2 (zinc finger HIT-type containing 2)

Set: CPC006 THP1 6H-akt inhibitor iv-10.0
